Organism: Homo sapiens
Source: Harmonizome dataset CM4AI KOLF21J CRISPRi Gene Perturbation Atlas
Set type: gene perturbation
Association: gene-gene perturbation associations by differential expression of gene A following perturbation of gene B
Measurement: gene expression by RNA-seq

Increased expression (225):
AKAP3, MMP12, DLL4, ACE2, POPDC2, PGBDF, WFDC8, CDKN2A, HGD, C1QTNF1, TLR5, TMEM156, HLF, POTEJ, IZUMO1, MC5R, PRSS51, ZNF441, COX7B2, PNLDC1, RAMP3, HSD11B1, RD3, RNF227, KIAA1755,
NLRP10, TEX46, FAM90A26, CD163, ADRB2, MRC1, NANOS2, OXT, MPO, SRL, CYP2E1, SLC46A2, TAS2R13, ZACN, MS4A6E, UGT1A8, CXCL2, SPINT3, APOBR, RSPO3, HSD3B2, CRIP2, OR2AG1, CCDC38, CXorf65,
CLEC19A, GSX2, TMEM151A, NPC1L1, PBOV1, CRYGA, PCDHB8, ADAMTSL5, ADAMTSL4-AS2, ASB5, RDH8, SRPK3, CFC1, GCSAM, MS4A5, CSF3, LOC107986837, TMEM119, APOBEC3A, MLN, FRG2C, LOC124906010, JAML, CEP43, NECTIN4,
CAVIN2, SEPTIN14, C3AR1, MYH7, OTOR, GDF6, GDF7, IL31RA, ERVFRD-1, PCDHB13, PRB4, NKX2-2, IL12RB1, TMEM229A, SPDYE6, SYCP2, PTP4A1, C10orf67, TMCO2, FGFBP1, NR0B1, S100G, S100P, CCR8, GJD2,
NPFF, GZMM, GZMA, MEP1B, OR11G2, AKR1B15, RNF112, RGS11, CST1, DKK4, DQX1, KRT222, KLF1, KCNK4, KCNK3, CARNS1, MAGEB17, PHOSPHO1, TTBK1, APOD, ZNF366, ENDOU, GFI1B, PRM1, IL36R,
MAB21L3, IDI2, LYPD5, SH2D1B, CSF1R, CLEC1A, SERPINB3, PLA2G2A, PCDHAC2, AMN, ITGB6, TREX2, BAHCC1, TEX19, TEX12, CTXN2, PCDHGA4, TAAR1, FGG, ZBTB7A, CCNO, ERAP2, PPP1R3G, ZNF485, RBP4,
HTN3, ZC2HC1B, CHRDL2, PRG2, TMEM88, NR4A3, R3HDML, XCR1, TGM6, HMX1, CHRNB3, NLRP11, RHAG, LAMP3, MYL2, CNNM1, CACNA1D, LRRC43, PTGES3, CRYBA4, SFN, TAGLN, PRP4K, ZNF492, RHEB,
SS18L2, TBC1D7-LOC100130357, DDX18, STX12, NBPF3, BCL11A, ODAD4, TXN, GALNT9, KCNMB1, EMP3, OPN1SW, ABCB8, WBP4, RUMY3, MOB4, LYL1, ATP5MC3, RTL6, OGDH, HS1BP3, C1QTNF4, LRRC8E, BRICD5, CCR6,
LMO1, CCDC90B, PDCD2L, AKAP13, ST8SIA1, N4BP2L2, PCTP, HNRNPK, ZNF76, DHX33, FTSJ3, MRFAP1, ATP6V1G1, RAPGEF3, KCTD11, VBP1, UBE2I, UBE2D1, TCFL5, GRK2, GEMIN7, PLAAT3, SLC12A1, UBE2T, SGCB

Decreased expression (107):
- DEUP1 (deuterosome assembly protein 1)
- ATXN7L2 (ataxin 7 like 2)
- CD38 (CD38 molecule)
- HLA-G (major histocompatibility complex, class I, G)
- PCDHA5 (protocadherin alpha 5)
- EIF3CL (eukaryotic translation initiation factor 3 subunit C like)
- PGM2L1 (phosphoglucomutase 2 like 1)
- APOL6 (apolipoprotein L6)
- CD226 (CD226 molecule)
- AOC3 (amine oxidase copper containing 3)
- PRSS50 (serine protease 50)
- HRG (histidine rich glycoprotein)
- PRSS22 (serine protease 22)
- CRYGN (crystallin gamma N)
- C11orf86 (chromosome 11 open reading frame 86)
- AJM1 (apical junction component 1 homolog)
- PNMA8B (PNMA family member 8B)
- PCDHB12 (protocadherin beta 12)
- SVEP1 (sushi, von Willebrand factor type A, EGF and pentraxin domain containing 1)
- ZC3H11C (zinc finger CCCH-type containing 11C)
- TMEM26 (transmembrane protein 26)
- PLIN4 (perilipin 4)
- MANSC4 (MANSC domain containing 4)
- NFAM1 (NFAT activating protein with ITAM motif 1)
- ZMYND12 (zinc finger MYND-type containing 12)
- PCDHGB7 (protocadherin gamma subfamily B, 7)
- ADGRD1 (adhesion G protein-coupled receptor D1)
- TMEM139 (transmembrane protein 139)
- ENTPD3 (ectonucleoside triphosphate diphosphohydrolase 3)
- BTG2 (BTG anti-proliferation factor 2)
- CTAGE9 (CTAGE family member 9)
- CCDC170 (coiled-coil domain containing 170)
- GBX2 (gastrulation brain homeobox 2)
- CCL27 (C-C motif chemokine ligand 27)
- MEPE (matrix extracellular phosphoglycoprotein)
- ITGB7 (integrin subunit beta 7)
- PROC (protein C, inactivator of coagulation factors Va and VIIIa)
- ACAP3 (ArfGAP with coiled-coil, ankyrin repeat and PH domains 3)
- SNRNP200 (small nuclear ribonucleoprotein U5 subunit 200)
- UNC45A (unc-45 myosin chaperone A)
- TRIM39 (tripartite motif containing 39)
- MORN3 (MORN repeat containing 3)
- PARP12 (poly(ADP-ribose) polymerase family member 12)
- REPS2 (RALBP1 associated Eps domain containing 2)
- PER2 (period circadian regulator 2)
- FBXO10 (F-box protein 10)
- CSPG4 (chondroitin sulfate proteoglycan 4)
- CUX2 (cut like homeobox 2)
- LINS1 (lines homolog 1)
- CDKAL1 (CDKAL1 threonylcarbamoyladenosine tRNA methylthiotransferase)
- REN (renin)
- TIMP3 (TIMP metallopeptidase inhibitor 3)
- TOX (thymocyte selection associated high mobility group box)
- BZW2 (basic leucine zipper and W2 domains 2)
- NCOA2 (nuclear receptor coactivator 2)
- ABCD1 (ATP binding cassette subfamily D member 1)
- SLC45A4 (solute carrier family 45 member 4)
- NSRP1 (nuclear speckle splicing regulatory protein 1)
- DZANK1 (double zinc ribbon and ankyrin repeat domains 1)
- CPO (carboxypeptidase O)
- SRPK1 (SRSF protein kinase 1)
- NAA60 (N-alpha-acetyltransferase 60, NatF catalytic subunit)
- TRIM38 (tripartite motif containing 38)
- TYMP (thymidine phosphorylase)
- GLRA1 (glycine receptor alpha 1)
- NUDT17 (nudix hydrolase 17)
- FSCN3 (fascin actin-bundling protein 3)
- SH3RF1 (SH3 domain containing ring finger 1)
- CLPSL2 (colipase like 2)
- DEPDC1 (DEP domain containing 1)
- LRIG1 (leucine rich repeats and immunoglobulin like domains 1)
- FBXO24 (F-box protein 24)
- LGALS7B (galectin 7B)
- METTL3 (methyltransferase 3, N6-adenosine-methyltransferase complex catalytic subunit)
- USP24 (ubiquitin specific peptidase 24)
- FAM120A (family with sequence similarity 120 member A)
- ZMYND11 (zinc finger MYND-type containing 11)
- CHST8 (carbohydrate sulfotransferase 8)
- ZNFX1 (zinc finger NFX1-type containing 1)
- ZSWIM5 (zinc finger SWIM-type containing 5)
- FAM50A (family with sequence similarity 50 member A)
- ACSL3 (acyl-CoA synthetase long chain family member 3)
- C1RL (complement C1r subcomponent like)
- RBM12B (RNA binding motif protein 12B)
- CMTR1 (cap methyltransferase 1)
- SPICP3 (Spi-C transcription factor pseudogene 3)
- MAPRE1 (microtubule associated protein RP/EB family member 1)
- ZNF714 (zinc finger protein 714)
- A1BG (alpha-1-B glycoprotein)
- OTUD6B (OTU deubiquitinase 6B)
- HAUS8 (HAUS augmin like complex subunit 8)
- TUSC2 (tumor suppressor 2, mitochondrial calcium regulator)
- KANSL2 (KAT8 regulatory NSL complex subunit 2)
- NAA80 (N-alpha-acetyltransferase 80, NatH catalytic subunit)
- RELL1 (RELT like 1)
- INSR (insulin receptor)
- RTN1 (reticulon 1)
- NBPF14 (NBPF member 14)
- CTSC (cathepsin C)
- SLCO3A1 (solute carrier organic anion transporter family member 3A1)
- ZYG11B (zyg-11 family member B, cell cycle regulator)
- STK26 (serine/threonine kinase 26)
- SPOCK1 (SPARC (osteonectin), cwcv and kazal like domains proteoglycan 1)
- ALKBH1 (alkB homolog 1, histone H2A dioxygenase)
- FBRSL1 (fibrosin like 1)
- POLE2 (DNA polymerase epsilon 2, accessory subunit)
- TTC5 (tetratricopeptide repeat domain 5)

Gene set: PNRC2
proline-rich nuclear receptor coactivator 2.  (NCBI Entrez Gene Database, 55629)
